# Arid3a OE mouse GSE56853 sample 1338

Organism: Mus musculus
Source: Enrichr library Gene Perturbations from GEO
Set type: genes differentially expressed after knockdown, knockout, mutation or overexpression of the named gene
Resource: http://www.ncbi.nlm.nih.gov/geo/

Up-regulated or higher (370):
Sp5, Galnt7, Ms4a4d, Tgfb2, Tjp3, Pmel, Hmx1, Nav2, Sesn3, Kazn, Sgce, Epcam, Mid1ip1, Cth, Chac1, Wdr81, Six1, Rad51c, Sall2, Med12l, Ptgs2, Bspry, App, Tnfrsf12a, Igf2r,
Psmb8, Pla2g7, Cdh3, Aars1, Pdlim7, Mapk12, Ifi30, Nmi, Sema3e, Rnf157, Gnat2, Cnn1, Gpc1, Cnn2, Lmo7, Zmynd8, Epb41l5, Unc5b, Trp53bp1, Krt18, Thbs1, Rhox6, Gpx8, Ddit3, Ltb,
Mtch1, Ap1m2, Hspa1b, Plat, Nupr1, Fgf13, Eno3, Enpp3, Cln6, Dnmt3a, Crlf1, Pls3, Ina, Dido1, Id1, Ca4, Ckb, Spib, Lgals1, Chd7, Ca12, Rab15, Hmox1, Tulp4, Lgals3,
Hexa, Esrp1, Dnmt3b, Coch, Plvap, Emb, Wdfy3, Anxa3, H2-Q7, Trio, A4galt, Igfbp3, Sfmbt2, Jun, Prom1, Tubb6, Erap1, Cnot12, Eppk1, Ccn1, Enpp2, Lrp2, Soat1, Patj, Kcnk1,
Lrrc8c, Usp25, Jund, Pkdcc, Rbms2, Chic1, Aqp3, Klhl13, Mta1, Syt4, Neurod1, Klhl5, Mmd, Ebi3, Anxa1, Ovol2, Trib3, Nbea, Fndc4, Plk3, Scarb2, Rhox5, Nrep, Nrk, Igfbpl1,
Pla1a, Gpc4, Gstm3, Gap43, Pbx3, Ints6, Cxcl10, Mest, Myb, Lima1, Samd4, Phldb2, Gbp2, Dtx1, Skil, Hspb8, Pla2g5, Ppp1r10, Lysmd2, Mlf1, Lpar4, Sesn2, Rassf5, Flnc, Gm4076,
Dync1h1, Klf7, Dll3, H2-Q2, Sycp3, Glipr2, Prss23, Gstm2, Myl9, Cpeb2, Nt5dc2, Rnf10, Dppa3, Pml, Alk, Tfap2c, F3, Map3k5, Ca6, Eea1, Slc7a7, Cnppd1, Phlda2, Slamf9, Dazap2,
Cacnb3, Psat1, Cpeb1, Gyg1, Lamb1, Pcbp4, Macf1, Pof1b, Sec24d, H2-T22, Sars1, Tex19.1, Cda, H2bc27, Apc, Pim1, Tex15, Irgm1, 2610528J11Rik, Slc40a1, Ajuba, Tmem123, Brwd3, Ddit4, Serpinh1,
Eif4g3, Tdrd7, AI661453, Igf2, Lama3, Gramd2b, Hmga2, Id2, Dmkn, Cdh2, Hmgxb4, Rnf103, Slc39a8, Rnf128, Relb, Cradd, Slc27a2, Htr5b, Trip6, Hs6st2, Rcbtb2, Gch1, Hesx1, Bbx, B2m,
Crmp1, Cldn7, Rhpn2, Ttn, Nsmaf, Runx1t1, Slc12a8, D1Pas1, Fbln1, Pdzk1, Dst, Pim2, Hmgn5, Pacs1, H3c7, H2-T13, Ttpa, Arl4c, Rhob, Sel1l3, Fgfr2, Snta1, Hps3, Pmp22, Irs1,
Serpine1, Kif21a, Cdkn1c, Mga, Aldh1b1, Acta2, Nrp2, Itih5, Plekhh1, Wdr1, Igf2bp1, Rlim, Fahd1, Prickle1, Cebpb, Larp1, Peg3, Acta1, Krt8, Drc1, Gstt2, Gbp7, Tpm4, Mvp, Sec16a,
Zfp553, Nab2, Tmem53, Fetub, Ets1, Gbp2b, Loxl1, Sos2, Madcam1, Stbd1, Irs2, Efs, Pdpn, Suco, Fign, Cdh10, Tmem63a, Gna14, Tmem47, Fjx1, Rnf227, Hspa1a, Fzd2, Gaa, Qser1,
Sox11, Gstt1, Tagln, Rem2, Ctsa, Pink1, Sfrp2, Ddx25, Gdap1l1, Tmem54, Lad1, Chst11, Pycr1, Fgfbp1, Zfp521, Lefty1, Cachd1, Klc3, Mal2, Spta1, Bmp8b, AI314180, Cask, Nmt2, Nnt,
Grb10, Plac8, Nap1l2, Cd109, Gadd45a, Rgs17, Rhou, Sash1, Fkbp10, Gad1, Arhgef16, Grina, Artn, Ddx4, Txnrd1, Atf3, Lcorl, Impact, Herpud1, S100a13, Rai1, Mmel1, Rhbdd1, Gne, Amacr,
H1f0, Col18a1, Wls, Spink1, Lpl, Bcdin3d, Gbp3, Rhox9, Grhl1, Il17b, Pou3f1, Tpm1, Shank3, Cdc50b, Myo10, Gpt2, Myh6, Atp12a, Cldn6, Map1b

Down-regulated or lower (230):
Myl7, Kank3, Snord47, Dhrs1, Lmcd1, Tnfsf9, Mat2a, Cyp4f16, Tnfsf13, Ddit4l, Anxa8, Myl4, Fmr1nb, Itpka, Tgfbi, Prpf4b, Eomes, Klf5, Baz2b, Emp1, A2m, Ccng2, BC002059, Ddx3y, Pcolce2,
Acsl6, Tmppe, Mbnl1, Pisd-ps3, Wnt6, Hsd3b7, Klk1, Clcn2, Hebp1, Camk1d, Snhg16, Ppp1r14d, Bhmt, F13b, Gm14632, Bhmt2, Kdelr3, Mccc2, Robo4, Calb2, Taf1a, Bmp4, Ptger2, Tm7sf2, Tnni3,
Rsrp1, C87436, Gsta3, Rgcc, Zfp54, Hmgn3, Rerg, Rps13, Dazl, St3gal4, Pmvk, Tmem179b, Pimreg, Mvk, Ppic, Fnbp4, Mapt, Hypk, B3galnt1, Gas5, Rtn1, Cyct, Gabarapl2, Cers4, Ift20,
Stam, Rdh11, LOC100045796, Tmem163, Snhg11, Tmem51, Cyp2s1, Gm2897, Wsb1, Vegfc, 2600001M11Rik, Fthl17-ps1, Pepf, Nfib, Spr, Bcar3, Gps2, Ly6h, Gm15085, Klf4, Ndrg1, Shisa2, Lama1, Trf, Smarcd3,
GM20249, Rpl12, Pex3, LOC100505087, Spin4, Hacl1, Slc5a11, Hnrnpdl, Smad7, Stard4, Rapgef3, Parp6, Cmtm7, Pcsk6, Dcbld1, Sh3bp1, Pygl, Hoxc4, H19, Pros1, Aurkc, Abcc8, Nfe2, Chka, Slc35b3,
Acvrl1, Inhbb, Fos, Lipc, Cox7c, Uty, Cdc42ep3, Clk1, Snhg5, Mitf, Pttg1, Sfxn3, 2210409E12Rik, Serpinb1a, Tmlhe, Csad, Slc38a5, Fam193b, Cbln1, Ablim1, Ccnl2, Plaat3, Plscr1, Rac2, Tgm2,
Rab24, Acat3, Gm10036, B3galnt2, 1700018B24Rik, Efhd1, Rcn1, 5730408K05Rik, Calhm5, Map2k3os, Fam13b, B230354O11Rik, Gt(ROSA)26Sor, Msrb2, Msmo1, Pecam1, Rpl5, Tmem39a, Chrnb1, D7Ertd143e, Naa11, Mep1b, Epb41l4a, Septin1, Stra8,
C77691, Hal, Mt4, Aire, AF067061, Rab6b, Fzd5, Pde8a, Ackr3, Cirbp, St8sia1, Zfp61, Slc11a1, Crtac1, Sfrp1, Traip, Pfkp, Ppox, Tm6sf1, Fhit, Pramel3d, 6430706D22Rik, Eaf2, Sapcd1, Tia1,
Ceacam1, Ampd3, Jam2, Rpl3l, Catsperz, Prpf39, Adrb2, Cdkn2a, AA408650, Sfi1, Mras, Cfap141, Dnase2a, Slc3a1, Slc47a1, Tbx3, Snhg1, Gm5879, Rab26os, Crxos, Sncg, Pdk4, Commd2, Fbxo2, Acaa2,
Nsun4, Ror2, Tmem208, Col4a1, Tns1

Study: GSE56853
